Organism: Homo sapiens
Source: Enrichr library LINCS L1000 Chem Pert
Set type: genes differentially expressed after treatment with a drug or compound
Resource: https://clue.io/

Up-regulated or higher (34):
ITSN1, NPRL3, KDELR2, COL4A3, GMFB, CRELD2, SLC29A1, TM4SF1, CDV3, TAFAZZIN, HAVCR1, CCDC86, DTNA, ULBP1, ING1, AHCYL2, CACNA1G, MPP3, NEU2, PDE4DIP, DYNC1LI2, PRPF18, ARHGEF17, CYP51A1, PLSCR2,
PPIA, PPFIBP2, IGHMBP2, ARHGAP28, ARID4B, ERG, FZD1, INF2, APOOL

Down-regulated or lower (28):
COL8A1 FAM135A MAGEB2 ASGR2 PSMC6 BDH2 HHEX AP3S2 BBX GOLPH3L ABHD2 ZNF91 SIRT5 ZSCAN5A CACNB1 TIMCC DPYSL3 ZNF862 ATP2B1 DSCR4 ATXN7L1 ZSWIM1 ANO10 NIPSNAP1 ERBB3
ERLIN1 CACFD1 DHRS2

Gene list: CPC006 SW948 6H-BRD-K35716340-12.0
